Organism: Homo sapiens
Source: BioGRID ORCS
Library: Human CRISPR Library v.1.1 (CRISPRn, knockout, Cas9)
Format: Pool, negative selection
Genes scored: 17995
Analysis: BAGEL
Hit criterion: Score.1 (Bayes Factor) > 0.0
Study: Behan FM (2019), PMID 30971826

Hits (1992):
DAD1, CSE1L, CRNKL1, CPSF3, COPS5, COPG1, COPB2, COPB1, CKAP5, UTP4, CHMP2A, CDK7, CDK4, CDK1, CDC7, CDC27, CDC16, CCT6A, CCT3, CCNK, CDIN1, TSLIG1, BIRC5, YBX1, BCL2L2-PABPN1,
YARS1, BANF1, XRCC6, AURKB, WEE1, ATP6V1A, WDR75, ATP6V0D1, WDR43, ATP6V0C, WDR33, ATP2A2, WDR1, ARL2, VPS28, ARIH1, VMP1, ANAPC1, VCP, ALG2, VARS1, ALG1L1P, UBTF, ALG1, UBR4,
ACTR10, UBL5, ABCE1, UBE2I, ABCB7, UBA52, AARS1, U2AF2, U2AF1, POLR1F, TUBGCP4, TUBB, TUBA1B, TSR1, TRAPPC1, TOP3A, TOP2A, TONSL, THOC2, SUPV3L1, SUPT5H, SRSF3, SRSF2, SRP54, SRP19,
SPC25, SNW1, SNRPG, SNRPF, SNRPE, SNRPD3, SNRPD1, SNRPA1, SMU1, SMC3, PRELID3B, SF3B5, SF3B4, SF3B3, SF3B2, SF3B6, SF3A3, SF1, SEH1L, SEC61A1, SEC13, SARS1, RUVBL2, RTF2, RRN3,
RRM1, RPSA, RPS8, RPS7, RPS4X, RPS3, RPS29, RPS28, RPS23, RPS21, RPS20, RPS19, RPS18, RPS16, RPS15A, RPS15, RPS14, RPS12, RPS11, RPP21, RPL7A, RPL7, RPL6, RPL5, RPL38,
RPL37A, RPL36A, RPL34, RPL32, RPL31, RPL30, RPL3, RPL27A, RPL26, RPL23A, RPL23, RPL21, RPL19, RPL18A, RPL17, RPL15, RPL13, RPL12, RPL11, RPA3, RINT1, RHEB, RGPD6, RFC5, RCC1,
RANGAP1, RAN, RACGAP1, QARS1, PUF60, PSMD2, PSMD12, PSMD11, PSMB6, PSMB3, PSMB1, PSMA7, PSMA6, PSMA3, PSMA2, PRPF38A, PRPF31, PRPF19, PRMT1, PRELID1, PRAMEF6, PPWD1, POP5, POP4, POP1,
POLRMT, POLR3B, POLR3A, POLR2K, POLR2G, POLR2C, POLR2B, POLR2A, POLD1, PMPCB, PLK1, PLGLB2, PHF5A, PHB2, PHB1, PDPK1, PCNA, PCID2, PAK1IP1, PAFAH1B1, NXT1, NUTF2, NUP85, NUBP1, NPIPA5,
NOP58, SNU13, NEDD8, NCBP2, NAT10, CIAO3, NAA50, MYC, MRPL34, MPHOSPH10, MFN2, MFAP1, MED6, MED20, MED11, MDN1, MCM7, MCM2, MARS1, MAD2L1, LSM5, LSM3, LSM2, LRR1, LONP1,
LCE1E, KIF23, KIF11, IPO13, IPO11, IMP3, IARS1, HSPE1, HSPD1, HSPA9, HSPA8, HNRNPL, H3C13, H3C14, H2BC7, H2BC3, GUK1, GTF2E1, GSPT1, GPN2, GNB1L, FAU, FAM86B1, ESPL1, ERH,
EIF6, EIF5A, EIF4E, EIF4A3, EIF4A1, EIF3F, EIF3B, EIF3A, EIF1AX, EFTUD2, EEF2, EEF1A1, DYNLRB1, DYNC1I2, DTYMK, DTL, DNM2, DKC1, DHX33, DHX15, DHDDS, DDX54, DBR1, DARS1, RAD51,
RPL13A, BRF2, PRPF40A, PGD, RPLP0, PPIL2, MAT2A, NOP16, PSMC2, SMG6, RBM14, PPP1R15B, CTDP1, ORC6, NARS1, UXT, PSMD6, ACTL6A, NCBP1, WBP11, UTP20, HMGCS1, SRBD1, MARS2, ADAR,
RPLP2, LYRM4, UPF2, UTP6, ANAPC10, VDAC1, PSMC3, NPLOC4, TIMM13, SARS2, ATR, RPAP1, MED4, GTPBP4, CCNB1, AK6, VPS25, LAS1L, DNM1L, BUB3, ARPC4, SNRNP25, RPP38, RPF2, ATP5F1A,
SNRNP200, RPL8, RBBP5, PSMB4, CNOT3, ACTR2, CHMP6, WDR18, RBBP4, INTS11, METTL16, SART3, TTC27, SLU7, SF3B1, LUC7L3, ALYREF, ISCU, SUPT16H, PNPT1, UFD1, SYMPK, DDX19A, PRKRA, ATP6V1C1,
LETM1, PSMG4, WDR77, OPA1, TELO2, RPS5, MAGOH, MRPL47, EIF3D, CENPM, RBMX, SNRPD2, POLR3H, FARSB, CENPE, NOP56, LTO1, GRPEL1, TRIAP1, RAE1, SMC4, POLR2F, CCT8, MOB4, MOCS3,
EIF2B2, CRKL, LAMTOR3, KRR1, PSMA1, PRPF8, PLK4, RACK1, ELAC2, ANKLE2, SMARCA5, RPA1, NUP88, NAPA, ILF3, DDOST, SS18L2, TSR2, MRPS12, GTF2A2, POLR3K, CCNA2, MRPL38, RRS1, IMP4,
RBM17, TRNT1, OGT, METAP1, CENPK, DDB1, MRPS34, POLR1B, BMS1, CDC23, CARS1, CSNK1A1, TRAPPC8, TARDBP, CLP1, CDT1, GLRX5, MRPS25, GMPPB, USP39, NAPG, EPRS1, CHAF1B, H2AC14, ISCA1,
RIOK2, KARS1, TFAM, MCM3AP, ERCC3, THOC7, XAB2, NOP9, NIP7, EXOSC6, NUP50, RICTOR, TIMM9, YRDC, PQBP1, COPZ1, PSMC6, HEATR1, TIMM23, MRPS18A, MRPS16, NIFK, DHX37, NPM1, ATP5F1D,
SLC25A3, GMPS, NUP93, POLR2D, SPC24, AKT1, SRSF1, MED31, MLST8, UTP15, GPKOW, TRMT112, SUPT6H, NSF, TUBGCP3, NAA15, UBE2M, PARS2, MRPL55, SAE1, CDK9, RRP9, SRSF7, SKP1, PYROXD1,
MAK16, ZPR1, EIF3CL, CHCHD4, CCND2, EIF2S3, BRPF1, GINS2, PNO1, GINS1, CPSF2, CDC5L, DDX47, RSL1D1, HSCB, CAPZB, NUS1, MRPS21, FBXO5, CENPW, RPL10A, EXOSC9, TICRR, CINP, PSMB5,
MRPL41, RCL1, MVD, RBX1, BYSL, SNRNP27, XRN1, GTF2B, ATP6V1B2, DIMT1, COPS2, DDX28, EIF1, ELP2, CHEK1, DHPS, XRN2, SNRNP70, RPLP1, TANGO6, POLR2H, TAF1C, RPS2, MRPL10, EIF2B5,
LSM7, GATB, NDUFB9, FDPS, TOMM22, MCM5, ARCN1, NUP98, MYBBP1A, DHX36, DDX49, AQR, RPS27A, USP5, GINS4, TRMT5, RPL24, KCMF1, ARF4, CDIPT, TBCB, SLC35B1, PES1, LRPPRC, ANAPC2,
TOPBP1, DDX56, MRPL27, WDR82, DMAP1, NUP133, SSU72, IGBP1, PREB, CWC22, PSMB2, EIF3I, CTCF, TAF1B, MRPL17, MRPL23, CDC45, NUF2, LSM4, HNRNPK, POLR2M, MRPL21, WDHD1, AATF, ENY2,
ATP6V1E1, BOP1, NDUFS2, SEM1, MTIF2, SACM1L, NOL10, GAK, COX17, TMEM242, NDUFS8, DUT, EXOSC3, CDC42, ATP1B3, SPDL1, MTRF1L, MRTO4, ANAPC4, UQCRQ, TUT1, RPP14, LSG1, NGDN, CRCP,
SSRP1, CDC20, RAC1, BCAS2, PRPF4, INTS9, MRPL36, ABT1, MRPS33, HYPK, POC1A, EXOSC7, ATP5F1C, HARS1, PRC1, LCE2A, GTF2E2, MED22, MRPS22, TOP1, PPP1R12A, KNL1, ELOB, DDX21, METTL17,
AFG3L2, ATP5PD, RBM25, MIS12, SPCS3, GNL3, HCFC1, RPP30, EXOSC2, CCDC59, WDR24, PWP2, NOL9, NEDD1, PSMD3, ECD, LARS1, DNAJA3, RTCB, COPS6, DNLZ, ERCC2, NOB1, CPSF1, DPH3,
FCF1, PPAN, SDHC, NOL6, TUBGCP2, TBCD, TFIP11, KAT8, RBBP6, YES1, H3C15, UPF1, PRPF38B, COPA, PKMYT1, PAM16, MRPL22, PITPNB, WDR36, RMP64, ELP1, MRPS24, EIF2B4, TAF12, MED17,
AARS2, RBM19, MED28, BAP1, UTP18, AAMP, SDE2, LIMS4, LTV1, NRDE2, CENPN, XRCC5, SNAPC4, HINFP, ZBTB35, RPS24, MRPS2, EIF4G1, CTU1, INTS2, NUP62, DCTN6, UTP25, RFC4, PNN,
BUD23, HJURP, MCM6, SEC61G, WDR3, CDK11A, PRIM1, RIOK1, PIK3CA, EIF3E, DHX16, KPNB1, TOMM40, UBA2, MRPS14, NDUFC2-KCTD14, MTOR, GPN1, YJU2, NMD3, ALG11, DDX20, HAUS1, DONSON, TFB2M,
CDC123, CCT2, SPOUT1, WARS1, TXNL4A, TRRAP, TIMELESS, RUVBL1, RPS9, RPL18, RPL14, RNMT, PSMD14, PSMA5, PPP1CB, POLR2I, POLR1C, NUDT21, NRF1, NRBP1, FARSA, ELP3, EIF2B3, EIF1AD, DDX10,
NELFCD, PSMD13, MRPL37, RPL36, TIMMDC1, RRP1, ZNHIT2, SRSF11, POLA2, TAF6, POLR3F, TXNL4B, MTG2, TYW2, RSL24D1, MTPAP, SMARCB1, SNRPB, TRAPPC3, TBP, AFG2A, TTC1, SAP30BP, MRPL11, RRAGC,
FIP1L1, NDUFB3, H2BC9, DAP3, DHRSX, FMC1-LUC7L2, SF3A2, TWIST1, NUP155, NCAPG, TRAPPC2, H2AC17, NUP43, GTF2H2C, TARS1, SDAD1, CFAP298, DHFR, POLR2E, POLR2L, U2SURP, PLRG1, DYNLL1, ELP6, MTFMT,
PCF11, H2BC4, PPIL4, RFC3, HAUS7, UBE2C, NUP160, WDR70, TIMM44, SAMM50, SF3A1, DPY30, OSGEP, TNPO3, MIOS, SRPRB, DR1, PDCD7, YIPF5, URI1, ARPC3, GGPS1, ATP5PB, GTF3C2, RPTOR,
CCNH, MED29, ATP6AP2, POLE, SLC7A6OS, AMD1, NOC2L, THOC5, MEPCE, TRNAU1AP, TBCA, PFDN2, GRWD1, ADSS2, SYS1, SNRNP35, MED27, CCT7, MTREX, FDX2, NVL, MRPL20, UBE2J2, FAM50A, DCTN2,
RRAGA, RPL22, SCFD1, TPX2, RRM2, ALDOA, MRPL14, GATC, RMP24, NDUFV1, TTK, EIF4G2, CDK6, MT1E, NDUFA11, ETF1, PHAX, SLC25A26, NUP214, RPS6KB1, CCT4, SKIC8, AFG2B, ATP1A1, COPE,
NOPCHAP1, SMG1, INCENP, PGAM4, COQ4, UQCRFS1, RPL4, RPS13, POLE2, THOC3, URM1, CENPA, PTK2, PSMB7, YEATS4, PSMD4, NARS2, ISG20L2, PPP1R11, TTC4, NDUFC1, CSNK2B, DCTN3, ATP5PO, CHMP4B,
SYF2, HDAC3, NAA25, NOP10, TIMM10, ATP6V1G1, MRPS23, TTI2, ERVW-1, NRDC, EXOSC4, MCM4, MMS22L, MRPS27, SENP6, GTF3C1, MAX, NELFB, BTAF1, NDUFA3, MRPL43, PFN1, SLC25A5, TRAPPC11, GOSR2,
PARL, PSMA4, WDR12, ORC4, NUBP2, MRPL46, PWP1, SIN3A, MZT1, NUDC, HNRNPH1, POLR3C, CDS2, CIAO2B, KIN, GPS1, CMPK1, SNAPC2, ARGLU1, DDX18, NCKAP1, CHAF1A, SKA1, STRAP, MRPS5,
POLA1, YAE1, CSTF3, GARS1, PSMC4, PPP1R7, PPA1, CDC37, RPL35, MASTL, TP53RK, POU5F1B, RPL7L1, COX7C, INTS7, CRLS1, SETD1A, NUMA1, LARS2, ATXN10, RNGTT, ORC1, CHERP, TIMM17A, ECSIT,
SBNO1, ACO2, MRPS6, COPS8, VIRMA, ACLY, ZCCHC9, PPP1R2, PKM, CDC6, COX6B1, GEMIN8, NDUFA13, NAA20, NDUFA9, MRPL9, CPSF6, PAF1, RASA4, SFPQ, MED21, DBF4, UQCRC2, HIRA, DYNC1H1,
BNIP1, RRP12, PITRM1, MTO1, NLE1, FOXK1, NDUFA8, PPP2CA, CDC73, RNF20, SNAPC3, PMPCA, MRPS11, TARS2, MRPS10, STX18, RPL35A, TPR, SMNDC1, UQCRC1, GTF2H2, POTEJ, BET1, CTR9, BRIX1,
MRPS28, NOL7, SDHB, AP2M1, HNRNPU, NDUFB4, TCP1, UTP11, DHX8, CIAO1, PTTG1, SSB, UBB, KLHL38, COA5, SFSWAP, ATP6V1D, SDHD, GFM1, MARCHF6, PTPN11, CXXC1, TXN, RPAIN, RPN1,
TWNK, NHP2, CUL3, MVK, LAMTOR4, NKAP, RFC2, NSL1, PRKAR1A, SOD1, AURKA, ATP5MG, MRPL16, HSP90B1, SMC2, PELP1, KANSL2, TUBG1, THAP1, TRAPPC13, KRTAP5-10, MRPL24, PABPN1, RRP7A, DMAC2,
PDSS1, GOLGA6A, AP2S1, TUBA1C, PRMT5, NCAPD3, MRPS26, FAM32A, COX7B, MRPL49, SRSF10, ACTB, RNPS1, RPS6, RNF103-CHMP3, MICOS10, KRTAP5-6, DHFR2, POMP, NPAT, TSG101, RAMAC, BRD4, TIMM22, ZNF407,
YARS2, DDX41, SNAPC5, ELL, GFER, BCCIP, TBL3, MED18, DSN1, ANXA13, SRP68, MRPL58, RBBP8, LENG8, CCAR1, PDRG1, NCAPG2, CDAN1, METAP2, TUBGCP6, PYURF, NDUFS7, MRPS17, EIF3J, LCE1F,
DCTN5, TOMM20, MAD1L1, EXOSC8, NDUFS1, INTS3, NDUFS5, VPS35, PGGT1B, RARS1, NOL12, NME6, RABGGTB, RPL27, HAUS6, CCDC86, PMF1, INTS8, SRRT, MRPL32, SNAPC1, VPS37A, MRPL53, NOP14, MAPKAP1,
CLSPN, ATRIP, CDC26, SLC4A7, ISCA2, BRF1, EIF2S1, AHCTF1, CCT5, USE1, FECH, EXOSC5, PPIL1, GBF1, SSBP1, POP7, AIFM1, DHX38, MRPS31, PRAMEF5, YKT6, PSMG3, SNUPN, COX5A, FARS2,
POLD3, ATP5F1B, KRTAP4-11, BAZ1B, SMC1A, NAA10, NDUFAF8, BUD31, PPP4C, THOC1, SPCS2, ERAL1, SNX13, NOM1, RBM5, TFB1M, RPN2, LSM6, PISD, EIF3M, BCLAF1, PPP2R1A, GTF2A1, ATP6AP1, 729574,
SRP14, MRPS30, ZNG1C, LAMTOR1, ANAPC5, PRPF3, XPO1, GEMIN4, MED26, ACTR3, RABGGTA, TRAPPC5, DCP2, TAF10, PMF1-BGLAP, FCGR1A, HSBP1, NDUFB7, GTPBP8, ELP5, VDAC2, NUP58, DNTTIP2, TMA16, CLNS1A,
RPL37, DLST, DDX23, MCAT, ELP4, UBA1, MRPL4, PSMD1, TEFM, NOP2, HAUS3, NUP107, IARS2, RPA2, CLTC, ARPC2, COX10, VPS18, COX20, SRP9, NFU1, USPL1, RPF1, INTS4, WDR5,
RPP40, RNF113A, MTG1, CHCHD3, GGTLC2, DOHH, RPAP2, GPN3, VPS29, NCAPH2, NCAPH, MCM3, RBM22, MRPS35, IGLON5, PRPF39, WDR59, NDUFAF3, ELOC, SLC39A7, TRIM37, SUDS3, URB1, NDUFA7, SHQ1,
MRPL28, GEMIN7, RAD51C, COQ2, GEMIN5, ILF2, SASS6, NUP205, NDUFA6, FSAF1, SRRM1, UBAP1, AHCYL1, CENPT, GET4, HTATSF1, TAF7, RBMXL1, H2AC6, CACTIN, ATMIN, DDX59, CRCT1, PRPF6, ATAD2,
CTU2, ACIN1, WNK1, LSM10, IFITM3, POU5F1, ZNF830, GNL3L, YWHAE, TMED10, SGF29, NELFA, ASH2L, POLD2, SINHCAF, TMEM258, FCGR1BP, GTF2H1, NDUFB1, MRM2, CDCA5, SRP72, ESS2, EIF2S2, DNAJC17,
TAF1A, NMT1, DDX27, UFC1, MRPL48, MRPS18C, MRPL44, GTF3C4, UPK3BL1, POTEM, FASN, TPI1, LIN52, CENPC, PCBP2, PNISR, KRT86, EXOC3, SKA2, ISY1, MED1, POLR3E, HIGD2A, EIF5AL1, OGDH,
RPAP3, CAB39, NOL8, LAMTOR2, GINS3, RPS10, PTPMT1, PRAMEF11, GET3, NSA2, MBTD1, CDC40, INSIG1, GOLT1B, UBE2L3, CCDC174, E4F1, NIPBL, COX4I1, SNRPB2, COPS4, ZNF492, TRUB2, OSBP, THAP11,
ELAVL1, ATP6V1H, SRFBP1, GTF2IRD2B, COX6C, OIP5, TGS1, ZNG1A, H2BC15, IDI1, HAUS4, NDUFB5, MRPL19, SART1, STOML2, H2BC13, H2BC11, COG3, SLC9B1, LUC7L2, EEF1B2, TUBGCP5, CNTNAP3B, ALG10B, RBM8A,
CYFIP1, TMEM183A, POLR1H, MRPL12, MRPL3, EMC1, MYO1G, NDUFB8, HMGA1, CMTR1, MCRS1, HNRNPC, RAD17, TRPM7, SNRNP40, SURF6, EAF1, STIL, AIRIM, ACTR6, SLC30A9, LDHA, ABCF1, DSCR4, DGCR8,
SLBP, NUP54, MRPL50, PSMC1, LCE1A, ZBTB17, PAXBP1, CIAPIN1, COQ3, PPIA, BIRC6, TAF1, CENPL, RHOQ, MRPL15, ZWINT, SLC31A1, MAU2, LIMS3, BANP, COX5B, UTP14A, ARFRP1, PIP5K1A, RNF139,
MRPL54, DDX46, ADSL, NDUFAF1, DNMT1, METTL14, TLK2, H2AC16, RABL2A, GAR1, H2AJ, MRPL52, SRCAP, TTF2, TSFM, COX11, ATP6V1F, UQCR10, KRTAP5-11, H3-4, MED7, RPS25, SKP2, IPO9, ZNF207,
MRPL40, MCMBP, PRAC1, NAA38, DNAJC8, PDCD11, DDX11, EAPP, FXN, LGALS9C, GTF2H3, FNTB, RNPC3, RRP15, SUPT4H1, SGO1, BUB1B, RRP36, EIF3K, KANSL3, NSUN4, ATP6V0B, SPRTN, SRSF6, AURKAIP1,
ZNF335, MTERF4, CEBPZ, NFS1, GFM2, ING3, LIAS, ANAPC11, DHX30, ORC5, CASTOR3P, H2AC19, TRMT61A, C1QBP, ESF1, ARID2, KDM8, HCCS, REXO2, CHMP3, ANLN, HAUS5, SNAP23, H2BC8, KRTAP9-4,
ALG14, SPDYE1, MAP1LC3B, LCE2D, LCE2C, AGAP6, VHL, ZRANB2, KTI12, NELFE, CEPT1, NBAS, TRMT6, RBMX2, INO80, WBP1, SLIRP, RWDD4, ATP5ME, ATAD3A, UBE2NL, HAUS2, ANAPC15, BCS1L, STRADB,
NCAPD2, POTEI, NOP53, PFDN6, KIF18A, USP17L5, TBC1D3F, NDUFA5, DENR, UBA5, VPS52, SMARCE1, EIF3L, PA2G4, RBM39, UBE2G2, SYVN1, DENND10, BACC1, GEMIN6, NOL11, MPHOSPH8, FASTKD5, DOT1L, CELSR2,
SEC62, SMG7, MED9, MED14, SNRPC, RPS19BP1, RBM26, NOSIP, HMGCR, MIX23, SEC63, PFDN1, CTDNEP1, FNTA, CYC1, TBL1XR1, LGALS9, NDUFAB1, CEP85, THAP5, POLR1D, MCTS1, DHX9, H2AC12, RAB10,
RFC1, UBE2V1, KMT2A, CMC1, RPUSD4, SMAD4, SREK1, ZC3H18, ARF1, ZNF285, EGR2, CSTF1, FAM120A2P, SVBP, SUGT1, LEMD2, RFT1, NGRN, NFYB, CARS2, ASIC1, RPL10, UBA6, GTF3A, NDOR1,
FKBP1A, COX14, MTBP, ZNF431, AASDHPPT, GNL2, SUCLA2, LIN9, GPHRB, GRB2, FBXL12, TRIM49D1, GTPBP10, FAF2, EEF1G, VPS13D, BUD13, MAD2L2, PCNT, WARS2, PGK1, TERF1, EIF5, MT1B, TMA7,
NDUFA12, GOT2, NCKAP5L, PDE12, LDAH, HSPA5, PSG2, BTBD7, OTOP1, SETD2, SEC16A, TADA2B, USP10, TEX10, COQ5, TMEM126B, RNASEK, ECT2, RBSN, OXA1L, RANBP1, GGTLC1, ATL2, DPCD, REV3L,
ARL6IP6, NDC80, EHMT2, TCERG1, IER3IP1, BDP1, NDUFAF5, KRTAP4-2, NDUFS3, CAD, RTF1, LCE3D, NDUFB6, EXT2, EIF3G, GADD45GIP1, CCNL1, CFL1, SNAPIN, MRPS9, VPS16, RPL36AL, DIDO1, MRPS15, NAIP,
CCDC158, ALG13, NXF2, VCX2, SON, KRTAP19-6, RNF168, DDX55, ASPM, DMAC1, PPP1R14B, TIPIN, URB2, ATAD5, H2BC6, WDR55, BUB1, PRR13, CPAMD8, PCYT1A, DUXA, RPE, PRORP, TMX2, VMA12,
CDK2, ENPP2, NUCLEOLIN, LPCAT3, SCD, CTNNBL1, RTTN, ZC3H8, SPAG5, CHORDC1, ACAD9, CHD2, CIMIP2A, MED10, MTIF3, RIC1, MRPL30, YTHDC1, SLC25A38, TADA3, MRPL33, EXOSC1, VTI1B, CYCS, HAUS8,
PSMD8, NDUFA10, EMC2, SIGLEC11, TM2D1, NDUFV2, CD3D, AHCY, GTF3C3, TRIM72, TM2D2, PCBP1, PGS1, CDK5, NACA, TPRKB, KIF14, DNAJC9, KAT5, TUBG2, TFRC, MMGT1, TRAM1L1, FTSJ3, TAF1D,
LARP7, SCO2, ZC3H3, KMT2B, THRAP3, HAPLN2, TSC22D2, FASTKD4, MIMS1, MSMO1, COX16, GTF2F1, COX19, BAK1, RNF145, ASCC3, COMMD3, MT1A, TTI1, GTF2F2, DDX52, SERBP1, PRPF18, PABPC1, PPAT,
NUP153, EMC3, FDX1, SCGB1C1, H2AC20, MRPL45, TIMM50, WNT6, HNRNPM, NDUFAF4, CCND1, FDFT1, DNAJC30, MRPL57, LCE5A, EBLN1, MCL1, RSPH10B2, DRD5, LGI1, TBCC, HPCAL1, SMG5, EXTL3, MAGEA2,
EARS2, COXFA4, C12orf75, H2AC7, SCARF1, FBL, DDX3X, TSEN2, ZNF705G, FH, MED8, LAGE3, HMGB3, VBP1, ZNF141, RMND1, PPRC1, SPOP, NEK1, KRT8, DNAJA1, SLC6A8, XPO7, INTS5, NUTM2F,
FBXL5, PRCC, UFL1, ZNF212, SSX2, MRM3, TDG, SLC25A46, H3C11, VPS72, PSMG2, UBAP2L, YY1, COPS3, NFYC, BTF3, LMO7DN, DDX24, PRDM10, PTMA, EIF2B1, MUL1, MIEF1, CDCA8, TUFM,
NAF1, ZMAT5, DPPA3, DIP2B, CATSPERT, AKR1B15, EIF5B, BOLA3, FAM25A, METTL1, TSEN54, SCYL1, ALDH9A1, TMEM61, MRPS7, YME1L1, PNKP, PTDSS1, NASP, NDUFC2, TCOF1, YWHAZ, TOMM70, ARL8B, HIKESHI,
VMA22, SMS, MEN1, CDK12, WDR74, LIG3, NRBF2, MRGPRX3, EIF3C, AP1G1, COQ7, CTPS1, ARPP19, AKIRIN2, KRTAP12-4, MRE11, ACTR3C, ZNF574, NDUFS6, GMNN, RPL26L1, STRIP1, EPC1, UBE2D4, CDH23,
CRIPTO, IBA57, SCAF1, LSM11, APOOL, NQO1, FAM91A1, NFE2L3, LSM14A, PLCE1, EIF4B, TRIM43, DYDC1, LCE2B, PDCD5, NDUFS4, ATP5MGL, TIMCC, TAS2R46, ZNF468, EWSR1, H4C7, KDM1A, PDE6H, CNOT1,
ESCO2, AKIRIN1, ZNHIT6, VCY, PTCD3, HOXA9, MRPL2, KRTAP4-8, ZNF730, GRSF1, H4C11, VPS13A, YWHAG, H2AC18, PRAMEF22, ZNF559, PLG, VPS45, MPV17L2, SKAP2, SBDS, KRTAP5-1, BPTF, GET1, CNOT7,
CD8B, MLLT3, FAHD2B, KRTAP21-1, FDXR, DPAGT1, RPE65, AP1S2, SAMD9L, HSD17B4, EIF1AY, PPP1CA, KPNA2, LMBR1L, LCA5L, CLASRP, HEATR5B

Screen: Cell-essential genes in HGC-27
Genes with a Scaled Bayesian Factor (BF) greater than 0 were identified as fitness genes (hits) for this cell line in this CRISPR screen. The modified BAGEL analysis computed gene-level BFs by the sgRNAs by averaging them instead of summing them. A 5% FDR threshold was used.
Cells: HGC-27 (Gastric Cancer Cell Line)
Setup: Timecourse, 14 Days
Phenotype: cell proliferation
